Organism: Homo sapiens
Source: Enrichr library Sciplex Drug Perturbation Signatures 2025
Set type: genes differentially expressed after treatment with a drug or compound
Resource: https://jaspar.elixir.no/

Up-regulated or higher (499):
RRP1B, SMURF2, PMEPA1, SFMBT2, SLC2A3, MON2, HMGCR, HMGCS1, CDT1, GFOD2, KANSL3, RAPGEF2, CHSY1, RFC4, CALN1, TRAM2, LATS1, NUP188, BCL2L1, CAMKMT, AK1, GANAB, CALR, PTPRH, KMT5B,
TOP6BL, OGFOD1, UBA52, CUTA, PIEZO1, DFFA, DPY19L3, INTS9, RAD51B, ZNF431, RPS17, LMNA, ATP1A4, FIRRM, ZEB2, RNMT, ATP11B, PCCA, SWI5, KDELR1, SUPT3H, PRDX5, USP49, FKTN, SNRPA1,
TRPM7, MCEE, TRIP12, NCBP3, FTL, PUM2, LDAH, GP6, PRPF40A, ATM, GABPB2, ZFC3H1, AATF, PA2G4, LCLAT1, STK38, GNAQ, UBE2K, SPIRE1, CPED1, PTAR1, LAMP2, AQR, PKN1, KIF14,
SOS2, EPM2AIP1, EIF3D, ARHGAP21, ANK1, KDM4C, NUP98, SERP1, CERS6, HSPH1, NSMCE1, GNB1, SDHB, KIF4A, LRRC8B, AHI1, TMEM164, PDSS2, PTBP1, SH3GL1, BRCA1, FOXK2, MED28, ANKRD17, MBOAT2,
C1RL, CPSF4, BCAT2, SERPINA2, RPL4, OSBPL8, SLCO2B1, RSF1, MAP4K3, ZNF407, CARHSP1, SCFD1, TAPT1, ZC3H13, UHMK1, QSER1, PCM1, SCFD2, SLC10A7, TRA2A, HACE1, RPL23, ITGB1, AAK1, GOLGA8B,
TNPO3, DNA2, TBL1XR1, HBS1L, EIF4G2, ACSS2, NPRL3, SET, PLEC, SRRM1, BRD1, STRBP, KHSRP, TUBA1B, ELAVL1, HERC1, PPP2R2A, PRRC2B, THOC2, F2RL3, TBC1D5, CANX, LETMD1, TFPI, DNAJC16,
DNAAF9, TANK, SIK2, VIM, CRK, TET1, SETD5, TTI1, CSTPP1, ENPP3, MARCHF3, FRMD3, GOLPH3L, ECT2, TTC7B, CSNK1A1, TP53BP1, IARS1, ACSM3, RHBDD2, WNK1, MTDH, CEP104, ST3GAL2, PRAME,
SLC6A6, PDPK1, TYW1, SLC13A3, PRKRIP1, GBE1, TMEM165, SNRPB, TAF4B, RPL27A, IMMP2L, BAZ2B, HDLBP, TACC1, UBE2H, HIP1, BTBD7, LOC112694756, CDC25C, KTN1, UBR4, LRPPRC, NUP214, UBE2J2, NPLOC4,
MYO18B, RWDD2B, UBAC1, LARS2, FUS, BRIX1, RBM6, APOC1, AUP1, MBTPS1, CCDC91, GOLGA4, ZNF652, PRP4K, GOLM2, TMCO1, CSNK2A2, HACD3, MAP2K1, RB1CC1, LRRC59, AMBRA1, KIAA0232, ACTG1, SIN3A,
IST1, LIN52, RPL14, EHBP1L1, ZNF451, MLLT10, POTEF, JAK2, LETM1, ATAD2, ALDH1A2, GMPS, CDK5RAP2, PICALM, XKR3, SLC44A5, KIF21A, BTNL9, SMIM44, NFE2L2, VMP1, AGPAT2, FRYL, CBFB, NLK,
TGFBR1, ZNF146, CDK13, ILRUN, PUM1, MCM3AP, RAI1, TLK1, ADAM10, SFI1, ACVR2B, RYBP, MEIS2, RFX7, PPP1R9B, RBFOX2, PTBP3, EIF2B3, ZNF367, EHMT1, SELENOI, PPP3CB, MITF, PTP4A2, CAND1,
EZR, CHCHD3, RPS23, R3HDM1, ATF7IP, NOL4L, WDR4, PRRC2C, ERC2, HSP90B1, GTF2IRD1, SRSF11, TCF25, NUBPL, USP20, DEK, CTSC, SREBF2, DYNC1LI1, HLTF, DNAJC1, GALNT5, MAML2, MUSK, CD46,
NCAPG2, RSRP1, CHD4, CPQ, FAT1, NAA15, MICU1, CDH12, SATB2, CKAP5, MACC1, LPIN1, SMIM7, IMPA1, MYO9B, PGAP2, DCAKD, SRGN, SPIDR, LRRC37B, HNRNPR, ACVR1, OXNAD1, CEP152, TOP2A,
HBZ, APPBP2, AMFR, SUSD1, RPS21, SLC20A1, KDM6A, WNT5B, ZNF440, ZC3HAV1, XPR1, RARS1, IMMP1L, SSX3, ANKS6, TCF7L2, MBNL1, GATAD2A, GPATCH8, TNFRSF1B, ZNF282, MAGOHB, BRWD1, GAB2, ZNF398,
TFR2, MAST2, PTPN1, ARB2A, BORCS5, CNST, ZCCHC7, SRSF7, COP1, PRKCB, PPM1B, RRM1, ZKSCAN1, CAP1, TMEM184C, TMEM209, ASH1L, TOX4, VPS35, RPLP1, EXPH5, BLTP1, EIF3M, RHOG, DMD,
ANK3, UBE2M, MAPKAPK2, PRIM2, ANKLE2, PHKA2, ZNF250, DHDDS, OTUD7B, SGMS1, USP21, ASCC3, CTNNAL1, CLCN3, SLC39A9, PAPOLA, MEIS1, HILPDA, MICU2, PCNT, LUZP1, TGFB1, NIPA1, MED13L, CLSTN1,
SUGP1, PABPC1, TEX10, BCOR, TMEM131L, MICAL2, MTOR, ATXN7, DIAPH3, UBAP2, RPAP2, SP3, IDE, LYN, SPAG9, RAB40C, ACSL4, ZHX1, CEP95, PCDH9, TFDP2, TNPO1, GSTK1, UBE2E3, CD52,
EMC7, BSDC1, PI4KA, CD53, UQCRC2, FBXO11, GSE1, NT5DC3, NCEH1, PTK2, MTA3, LDLR, NAMPT, NUFIP2, ZMYND8, HUWE1, YTHDF3, RPL10A, FYCO1, RAB2A, TRIM25, NR3C1, PLOD3, ITGA2B, CBFA2T3,
FBRSL1, CNOT10, DOCK9, ZFYVE9, SLC25A37, MARK3, CDC42BPA, PDIA6, WASF2, ZNF609, CAVIN1, C2CD5, HOMER2, NAV1, DIS3, ODR4, CHD7, SQLE, ANXA11, RAP1A, INO80, PRKCA, LMAN1, PNPLA8, TMEM135,
BRD4, PDIA3, MRPL42, LSM14A, USP54, CDKAL1, TTC17, KCNC3, LRRC58, BPTF, NUP93, GALNT12, KLHDC10, EMP3, LRIG1, CCSER2, PPP1R21, SKA2, SEC24C, PSME3IP1, IGF2BP3, ADGRV1, RAB11FIP1, ARFGEF2

Down-regulated or lower (499):
ABCA7, ABCC1, ABHD18, ABI1, ABL1, ACTN1, ACTN4, ACTR2, ACYP2, ADCY7, ADIPOR2, AGAP1, AGFG1, AGPAT3, AKAP11, ANKRD10, ANKRD11, ANKRD12, ANKRD13C, ANO10, ANP32A, AOPEP, AP2B1, AP3B1, ARHGAP15,
ARHGAP17, ARHGEF3, ARID2, ARID3A, ARL15, ASPH, ASPM, ATF7IP2, ATG7, ATP13A3, ATP2A2, ATP5F1B, ATP5MC3, ATP6V0A2, ATP6V1A, ATXN10, ATXN2, B2M, BAIAP2L1, BAZ2A, BBX, BCKDHB, BLTP2, BMAL2, BMP2K,
BRAF, BUB1, C1QBP, CALU, CAMSAP1, CAMTA1, CAPZA1, CAPZA2, CBFA2T2, CCDC57, CCDC88A, CCNI, CCNY, CDC123, CDC42SE2, CDK11B, CDK6, CDK8, CELF2, CEP85, CHD9, CKB, CLASP2, CLIC2, CLNS1A,
CMBL, CMIP, CMSS1, CNKSR3, CNTNAP2, COASY, COG5, CPSF6, CRADD, CRTC1, CSDE1, CTBP2, CTCF, CTDSPL, CTNNA1, CTNNBL1, CUL1, CUL3, CUL5, CUX1, DAPK1, DAZAP1, DCTN2, DENND4B, DGCR2,
DHX15, DIDO1, DIP2B, DLG1, DNAJC10, DNAJC6, DNAJC7, DNASE1, DOCK11, ECPAS, EEF1D, EEF2, EFHC1, EHBP1, EIF4G3, EIF5B, ELF2, ELOVL5, ENKUR, ENO1, ENOSF1, EPB41, EPRS1, EPS15, ERBIN,
ERGIC1, ESF1, ESRRB, ETFA, EXOC6B, FAF1, FAM117B, FAM133B, FAM168B, FAM171A1, FAM20B, FAM222B, FANCA, FANCD2, FBXL13, FBXO17, FBXO28, FBXW11, FDPS, FGF13, FHIT, FLNA, FLT1, FNDC3A, FNDC3B,
FOXO3, FRRS1, FSCN1, FUBP3, FYN, G3BP1, GALNT11, GAPDH, GAPVD1, GARRE1, GART, GDNF, GFOD1, GFPT1, GNGT1, GNL2, GON4L, GPBP1L1, GPC5, GPHN, GRB2, GSK3B, GTF2I, GYPE, H3-3B,
HADHA, HBG1, HBG2, HDAC1, HDAC3, HECTD4, HERC2, HIPK3, HIVEP1, HLCS, HM13, HOMER1, HPCAL1, HSP90AA1, HSP90AB1, HSPA5, HSPA9, HSPB1, IQGAP2, ITCH, ITFG1, ITGB1BP1, JARID2, JMJD1C, KANSL1,
KATNIP, KCNQ5, KCTD20, KCTD3, KDM2B, KEL, KHDRBS1, KIZ, KLHL23, KMT2A, KMT2C, KPNA6, KPNB1, KRIT1, KRT19, KRT8, L2HGDH, LARS1, LIMS1, LMAN2, LMBR1, LNPEP, LNX1, LRBA, LTBP1,
LUC7L, LYPLA1, MAML3, MAN1A1, MAP4, MAPKAP1, MBD5, MBNL2, MCM3, MED12, MED13, MED14, MEF2C, METAP1, MFN2, MGAT5, MKLN1, MKNK1, MLH3, MMS22L, MNAT1, MND1, MOB1A, MOB1B, MOB3B,
MORF4L2, MPHOSPH9, MRTFA, MRTFB, MSN, MTHFD1L, MTREX, MYO1D, MYO3B, MYO6, NBAS, NBEAL1, NCAM2, NCAPD2, NEDD4, NEDD4L, NFAT5, NIBAN1, NISCH, NLN, NOL9, NQO2, NR2C1, NR2C2, NRDC,
NRF1, NSD1, NSD2, NUP155, NUP42, NVL, OCIAD1, ODF2, ORC6, P4HA1, P4HB, PACS1, PACSIN2, PARD3B, PARD6B, PCBP2, PCCB, PCDHB16, PCED1B, PDE3B, PDE4DIP, PDLIM5, PDPR, PGP, PHACTR4,
PHF14, PHF21A, PISD, PKP4, PLCB1, PLEKHA2, PNN, POGZ, POLA2, POLE2, POLR1A, POU2F1, PPIP5K2, PPM1H, PPP2R5C, PPP3CA, PRKACB, PRKDC, PROC, PSME4, PTGES3, PTPN12, PTPN4, PTPN7, R3HDM2,
RAB10, RAB11A, RABGAP1L, RAD9A, RASSF3, RBL1, RBL2, RCC1, RELN, RERE, REV1, RFC2, RFX3, RHOBTB3, RICTOR, RMND1, RMND5B, RNASE3, RNF130, RNF213, RNF217, RO60, ROCK1, RORA, RPL15,
RPL19, RPL23A, RPL30, RPL32, RPL37A, RPL6, RPL7A, RPL7L1, RPRD1A, RPRD2, RPS11, RPS18, RPS8, RTN3, RTN4, RUBCN, RUVBL1, S100PBP, SACK1H, SAMSN1, SCAF4, SCAF8, SCAND3, SCN9A, SEH1L,
SELENOF, SEMA3A, SEPTIN9, SERF2, SERINC1, SETDB1, SFSWAP, SFXN1, SLC12A2, SLC16A1, SLC1A5, SLC23A1, SLC25A1, SLC25A13, SLC25A15, SLC25A25, SLC33A1, SLC38A1, SLC39A11, SLC71A2, SLC7A11, SMARCC1, SMC1A, SMC5, SMURF1,
SMYD3, SNRNP40, SNRPA, SNX29, SOX5, SOX6, SPTBN1, SPTBN2, SPTLC2, SRP72, SRPK2, SRSF4, ST3GAL3, STAG2, STAT1, STAU1, STIM1, STX18, STX5, STXBP5, SUPT5H, SYAP1, SYNJ2, TAC4, TAF1D,
TAF3, TANGO2, TAOK1, TBC1D22A, TBC1D31, TBCD, TBL1X, TEC, TFG, TFRC, TGOLN2, THRB, TIAM2, TMC6, TMEM116, TMEM245, TNFAIP8, TNIK, TNKS, TNRC6A, TOMM20, TOPBP1, TPI1, TPR, TRIM24,
TRIM33, TSLIG1, TTC3, TTC33, TUBB, TUBGCP3, TYW1B, UBA1, UBA2, UBE2E1, UBE3A, UBR2, UPF3A, UPF3B, USP14, USP15, USP24, USP3, USP32, USP34, UTP18, UTP20, UTP4, VCL, VCPIP1,
VPS13A, VPS13C, VPS13D, VPS45, VWA8, WARS1, WDFY1, WDFY2, XIAP, XPOT, YEATS2, YES1, YME1L1, YWHAG, ZC3HC1, ZDHHC14, ZFPM2, ZMYM4, ZNF207, ZNF292, ZNF326, ZNF785, ZNRF3, ZXDC

Set: K562 CIMETIDINE 10UM 24H
